Organism: Mus musculus
Source: Enrichr library RNAseq Automatic GEO Signatures Mouse
Set type: genes differentially expressed between conditions of a GEO RNA-seq study

Up-regulated or higher (250):
Bin2, Ncf1, Tmem176b, Ube2l6, Cmpk2, Cd180, Phf11d, C1qc, Ifi44, Irf8, Slfn5, Cebpd, Parp9, Blnk, Oas3, Olfml3, Slfn1, Gbp5, Klhl6, Adgre1, Myo1f, Gbp7, Itgam, Ifi35, Acod1,
Pabpc1, Trim25, Ly86, Irf9, Cotl1, Lcp2, Itgax, Oasl1, S100a6, Gpr84, Trim30a, Trim34a, Rpl13a, Gbp9, Axl, Il2rg, Lyz2, Unc93b1, H2-K1, P2ry6, Ctsd, Mx2, Fyb1, Msn, Psme1,
C3ar1, Ptprc, Stat2, Cd300c2, Parp12, Tgfbr2, Irgm1, Irgm2, Samsn1, Parp3, Capg, Tspo, Ly6a, Ifi47, Lat2, H2-D1, Ctsz, Tor3a, Slfn2, Tent5c, Cd74, Rac2, Cd52, Ifi30, Trim21,
H2-Q4, C1qb, Rps12-ps3, Ctsb, Gm10275, Cd86, Fcer1g, Osmr, Tmem119, Lilrb4b, Lgals9, Tlr2, Hcls1, B2m, Cxcl16, Lgals3, Cx3cr1, H2-T23, Lair1, Trim56, Cd72, Slco2b1, Tapbp, Samd9l, Tnfrsf1b,
Ifih1, Cebpa, Selplg, Iigp1, Ly6e, Igtp, Dtx3l, Usp18, Ccl12, Clec7a, C4b, Epsti1, Mpeg1, Arhgdib, Laptm5, Npc2, Rnf213, Vim, Ctss, Apobec1, Tyrobp, Cd274, Cd63, Bst2, Cybb,
Cyth4, Rsad2, Trem2, Clu, Isg15, Gbp2, Dhrs1, Iigp1c, Pros1, Psmb8, Ifit1, Ctsc, Uba7, Oas2, Grn, Ftl1, Slamf9, Ms4a6d, Cxcl10, Rtp4, Herc6, Ccl5, Serpinf2, Psmb9, Oas1b,
Gbp3, Serpina3n, Rasal3, Lcp1, Ccl9, Cd22, Tmem176a, Sat1, Ifi27l2a, Ctsh, Fcgr2b, Arhgap45, Cd68, H2-T22, Plcg2, Dhx58, Vav1, Hcar2, Shisa5, Ikzf1, C1qa, Gfap, Fcgr3, Stat1, Cfb,
Rigi, Csf1r, Cd53, Dock2, Cxcl13, Milr1, Tnfaip8l2, Vsir, Ifit2, Cd37, Igsf6, Oas1a, Cst7, Nlrc5, Cd33, Ifit3, Trim30d, Rnaset2b, Trim12c, Irf7, Chi3l1, Ptpn6, Pbxip1, Lag3, Hexb,
Zbp1, H2-Q7, Lilrb4a, Fcgr1, Eef1a1, Mafb, Slfn8, Cd9, Ifitm3, C3, Aspg, Arpc1b, Parp14, Slc15a3, Plek, Fcrl2, Gbp6, Tap1, Spi1, Eif2ak2, Tap2, Csf3r, Ifit3b, Helz2, Bcl3,
Zc3hav1, Sp100, Itgb2, Ddx60, Aif1, Oasl2, Xaf1, Cyba, Lpl, Apobec3, Mx1, Nckap1l, Slc11a1, Gm6548, H2-Q6, Capn3, Lgals3bp, Itgb5, Ifi27, Hexa, Icam1, Hck, Fermt3, Pld4, Tgfb1

Down-regulated or lower (250):
Aatk, Abcb9, Abcc1, Abcc8, Abhd16a, Ache, Acsl3, Acsl6, Acss2, Adam22, Adam23, Adamts10, Adamts16, Adss1, AI854703, Aifm3, Ajm1, Ank1, Ankrd24, Apln, Aqp6, Arrdc2, Arsg, Asic1, Atp11b,
Atp1b1, Atrip, B4galnt4, Bcan, Bend6, Ca4, Ca7, Cables2, Camk2n2, Cbln1, Cbln3, Ccdc157, Cdk16, Cds1, Celsr2, Celsr3, Cend1, Cep164, Cers2, Chga, Chpf2, Cirbp, Clcn5, Cldn11, Clec2l,
Cnpy1, Cntn2, Col27a1, Coro6, Cplx1, Cpm, Crhr1, Cyp51, Dennd6b, Dgke, Dgkq, Dhcr24, Dhcr7, Disp2, Dot1l, Dpysl4, Dusp15, Ebf4, Efnb3, Emc1, Eml2, Enpp2, Entpd3, Entrep3, Epb41l3,
Epha10, Epha8, Etnppl, Fa2h, Fbxo9, Fdft1, Fgfr3, Fnbp1, Fndc10, Fndc5, Fstl1, Gabra6, Ggt7, Gjc3, Glrb, Gm28438, Gm2956, Gm8956, Gpcpd1, Gpr137, Grin1, Grin2c, Grm4, Gsn, Guf1,
Hapln4, Hmgcr, Hmgcs1, Hrh3, Iffo1, Igsf21, Insig1, Kcna2, Kcnab2, Kcnc3, Kcnh2, Kcnj3, Kcnk3, Kcnt1, Klc2, Klhdc8a, Kndc1, Lama5, Ldlr, Lgi2, Lgi3, Limk1, Lss, Ltbp2, Lynx1,
Mal, Map4k2, Mapk12, Lpcat4, Mcam, Mfsd2a, Mfsd6, Mog, Mag, Mvk, Nat8l, Ncapd3, Nefh, Nefl, Nfasc, Cnp, Npr2, Nr1d1, Nrbp2, Nrep, Nrxn3, Nsdhl, Nxph4, Opalin, Ovgp1,
Pcbp4, Pcyt2, Peg3, Phldb1, Phospho1, Pigq, Pik3ip1, Pla2g3, Pla2g4e, Plekha6, Pllp, Plp1, Pnkd, Pnpla3, Pnpo, Podxl2, Ppm1l, Ppp2r5b, Prkaca, Prob1, Rab37, Rab4b, Rbm3, Reep2, Rnf208,
Rtl8a, Rtn3, Ryr1, Scamp5, Scd2, Scg5, Scn1a, Scn1b, Scn4b, Scn8a, Scrt1, Sec14l5, Sema4g, Sema6a, Sema6c, Setd1a, Sgpp2, Shd, Shisa4, Shtn1, Slc26a8, Slc38a9, Slc43a2, Slc45a1, Slc4a3,
Slc60a1, Slc6a1, Slc6a11, Slc7a10, Slc7a5, Slc9a8, Sorcs1, Spock1, Sppl2b, Sqle, St18, Susd2, Sv2a, Syt2, Syt3, Sytl2, Tecr, Tfrc, Them6, Timp4, Tlcd1, Tlcd3b, Tmem145, Tmem151a, Tmem163,
Tmem229b, Tmem25, Tmem59l, Tmem63b, Tmem97, Tppp3, Trim36, Trnp1, Tsc22d3, Tspan17, Tspan2, Ttr, Ufsp1, Ugt8a, Ulk3, Vamp1, Vmp1, Vstm2l, Vwa5b2, Vwa7, Zfp512b, Zfyve27, Zfyve28, Zkscan2, Zyx

Gene set: Gaucher Renders Viral Cns GSE142485 1
Study: GSE142485
